Organism: Homo sapiens
Source: Enrichr library LINCS L1000 Chem Pert
Set type: genes differentially expressed after treatment with a drug or compound
Resource: https://clue.io/

Up-regulated or higher (42):
- SLC14A2 (solute carrier family 14 member 2)
- EZH2 (enhancer of zeste 2 polycomb repressive complex 2 subunit)
- CROCC (ciliary rootlet coiled-coil, rootletin)
- DDO (D-aspartate oxidase)
- RAD50 (RAD50 double strand break repair protein)
- LINC00574 (long independently transcribed non-coding RNA 574)
- CTDSPL (CTD small phosphatase like)
- CASP1 (caspase 1)
- ELK4 (ETS transcription factor ELK4)
- COPZ1 (coat protein complex I subunit zeta 1)
- OXCT1 (3-oxoacid CoA-transferase 1)
- CHRNA4 (cholinergic receptor nicotinic alpha 4 subunit)
- HLTF (helicase like transcription factor)
- DKFZP434A062 (uncharacterized LOC26102)
- IDS (iduronate 2-sulfatase)
- HMBS (hydroxymethylbilane synthase)
- ADAM17 (ADAM metallopeptidase domain 17)
- BMP10 (bone morphogenetic protein 10)
- ARIH1 (ariadne RBR E3 ubiquitin protein ligase 1)
- RPN1 (ribophorin I)
- CORO1A (coronin 1A)
- CACNG4 (calcium voltage-gated channel auxiliary subunit gamma 4)
- GGCX (gamma-glutamyl carboxylase)
- CTBP2 (C-terminal binding protein 2)
- DRAM1 (DNA damage regulated autophagy modulator 1)
- PTK2B (protein tyrosine kinase 2 beta)
- ANKRA2 (ankyrin repeat family A member 2)
- SYK (spleen associated tyrosine kinase)
- PIGB (phosphatidylinositol glycan anchor biosynthesis class B)
- CAV2 (caveolin 2)
- FOSL2 (FOS like 2, AP-1 transcription factor subunit)
- C11orf71 (chromosome 11 open reading frame 71)
- CACNG5 (calcium voltage-gated channel auxiliary subunit gamma 5)
- ACAA2 (acetyl-CoA acyltransferase 2)
- HNRNPH2 (heterogeneous nuclear ribonucleoprotein H2)
- BTD (biotinidase)
- UBQLN2 (ubiquilin 2)
- HLF (HLF transcription factor, PAR bZIP family member)
- EMC7 (ER membrane protein complex subunit 7)
- ASMTL (acetylserotonin O-methyltransferase like)
- VAV3 (vav guanine nucleotide exchange factor 3)
- HOMER2 (homer scaffold protein 2)

Down-regulated or lower (30):
- RUVBL1 (RuvB like AAA ATPase 1)
- CES3 (carboxylesterase 3)
- CTRL (chymotrypsin like)
- IKBKE (inhibitor of nuclear factor kappa B kinase subunit epsilon)
- GRIN1 (glutamate ionotropic receptor NMDA type subunit 1)
- CRB1 (crumbs cell polarity complex component 1)
- MYDGF (myeloid derived growth factor)
- CNOT4 (CCR4-NOT transcription complex subunit 4)
- CA4 (carbonic anhydrase 4)
- TNFRSF21 (TNF receptor superfamily member 21)
- ACTB (actin beta)
- TM9SF3 (transmembrane 9 superfamily member 3)
- GADD45B (growth arrest and DNA damage inducible beta)
- EDA (ectodysplasin A)
- ZWILCH (zwilch kinetochore protein)
- FZD1 (frizzled class receptor 1)
- IQGAP1 (IQ motif containing GTPase activating protein 1)
- NRP1 (neuropilin 1)
- GRM4 (glutamate metabotropic receptor 4)
- RRN3 (RNA polymerase I transcription factor RRN3)
- SYPL1 (synaptophysin like 1)
- PHC1 (polyhomeotic homolog 1)
- DUSP3 (dual specificity phosphatase 3)
- NRSN2 (neurensin 2)
- BLK (BLK proto-oncogene, Src family tyrosine kinase)
- IL22RA1 (interleukin 22 receptor subunit alpha 1)
- MYL9 (myosin light chain 9)
- HFE (homeostatic iron regulator)
- MAPKAPK2 (MAPK activated protein kinase 2)
- DNASE2 (deoxyribonuclease 2, lysosomal)

Gene list: CPC008 PC3 24H-vu0365117-1-10.0
